Organism: Mus musculus
Source: BioGRID ORCS
Library: Mouse Tumor Suppressor Gene (TSG) targeted library (Elledge, 2021) (CRISPRn, knockout, Cas9)
Format: Pool, positive and negative selection
Genes scored: 471
Analysis: EdgeR
Hit criterion: Score.3 (FDR) < 0.1
Study: Martin TD (2021), PMID 34529489

Hits (58):
- Bap1 (Brca1 associated protein 1): Log2FC -2.56
- Npm1 (nucleophosmin 1): Log2FC -2.22
- Dhx15 (DEAH-box helicase 15): Log2FC -1.99
- Mcm7 (minichromosome maintenance complex component 7): Log2FC -1.84
- Naa25 (N(alpha)-acetyltransferase 25, NatB auxiliary subunit): Log2FC -1.77
- Mcrs1 (microspherule protein 1): Log2FC -1.48
- Atr (ataxia telangiectasia and Rad3 related): Log2FC -1.37
- Ttk (Ttk protein kinase): Log2FC -1.31
- Rad21 (RAD21 cohesin complex component): Log2FC -1.31
- Prkra (protein kinase, interferon inducible double stranded RNA dependent activator): Log2FC -1.26
- Ppm1d (protein phosphatase 1D magnesium-dependent, delta isoform): Log2FC -1.11
- Prpf40a (pre-mRNA processing factor 40A): Log2FC -1.09
- Rbbp6 (retinoblastoma binding protein 6, ubiquitin ligase): Log2FC -1.09
- Atm (ataxia telangiectasia mutated): Log2FC -1.04
- Ccnq (cyclin Q): Log2FC -1.02
- Depdc5 (DEP domain containing 5): Log2FC -1.02
- Kmt2d (lysine (K)-specific methyltransferase 2D): Log2FC -0.983
- Brca2 (breast cancer 2, early onset): Log2FC -0.982
- Rbm15 (RNA binding motif protein 15): Log2FC -0.964
- Kmt2a (lysine (K)-specific methyltransferase 2A): Log2FC -0.957
- Luc7l3 (LUC7-like 3 (S. cerevisiae)): Log2FC -0.952
- Emg1 (EMG1 N1-specific pseudouridine methyltransferase): Log2FC -0.942
- Tfam (transcription factor A, mitochondrial): Log2FC -0.934
- Suz12 (SUZ12 polycomb repressive complex 2 subunit): Log2FC -0.933
- Srsf1 (serine and arginine-rich splicing factor 1): Log2FC -0.925
- Kmt2b (lysine (K)-specific methyltransferase 2B): Log2FC -0.92
- Cdc27 (cell division cycle 27): Log2FC -0.906
- Tyrp1 (tyrosinase-related protein 1): Log2FC -0.899
- Cul3 (cullin 3): Log2FC -0.885
- Dnm1l (dynamin 1-like): Log2FC -0.885
- Usp9x (ubiquitin specific peptidase 9, X chromosome): Log2FC -0.875
- Naa15 (N(alpha)-acetyltransferase 15, NatA auxiliary subunit): Log2FC -0.875
- Larp1 (La ribonucleoprotein 1, translational regulator): Log2FC -0.869
- Stk11 (serine/threonine kinase 11): Log2FC -0.83
- Spen (spen family transcription repressor): Log2FC -0.823
- Sf1 (splicing factor 1): Log2FC -0.822
- Vhl (von Hippel-Lindau tumor suppressor): Log2FC -0.777
- Nipbl (NIPBL cohesin loading factor): Log2FC -0.768
- Dnajc11 (DnaJ heat shock protein family (Hsp40) member C11): Log2FC -0.745
- Tmpo (thymopoietin): Log2FC -0.741
- Ccar1 (cell division cycle and apoptosis regulator 1): Log2FC -0.698
- Eif3j1 (eukaryotic translation initiation factor 3, subunit J1): Log2FC -0.691
- Stip1 (stress-induced phosphoprotein 1): Log2FC -0.631
- Gnptab (N-acetylglucosamine-1-phosphate transferase, alpha and beta subunits): Log2FC -0.631
- Asxl2 (ASXL transcriptional regulator 2): Log2FC -0.593
- Lemd2 (LEM domain containing 2): Log2FC -0.546
- Irf2 (interferon regulatory factor 2): Log2FC 0.242
- Tnik (TRAF2 and NCK interacting kinase): Log2FC 0.395
- Rasal2 (RAS protein activator like 2): Log2FC 0.41
- Kirrel1 (kirre like nephrin family adhesion molecule 1): Log2FC 0.429
- Ugt2a2 (UDP glucuronosyltransferase 2 family, polypeptide A2): Log2FC 0.441
- Mbnl1 (muscleblind like splicing regulator 1): Log2FC 0.447
- St8sia6 (ST8 alpha-N-acetyl-neuraminide alpha-2,8-sialyltransferase 6): Log2FC 0.448
- Cbfb (core binding factor beta): Log2FC 0.479
- Irf2bp2 (interferon regulatory factor 2 binding protein 2): Log2FC 0.48
- Arpp21 (cyclic AMP-regulated phosphoprotein, 21): Log2FC 0.489
- Map4k5 (mitogen-activated protein kinase kinase kinase kinase 5): Log2FC 0.507
- Trp53 (transformation related protein 53): Log2FC 0.976

Screen: Cell-essential and growth restrictive genes in B16
Hit genes with a significant positive log2fc are enriched in an in vitro population upon KO.|Hit genes with a significant negative log2fc are depleted in an in vitro population upon KO.
Cells: B16 (Melanoma Cell Line)
Setup: Timecourse, 10 Doublings
Phenotype: cell proliferation
